Prdm16 Inguinal White Stromal-Vascular GSE129084 1
Mus musculus, Enrichr library RNAseq Automatic GEO Signatures Mouse

Study: GSE129084
Set type: genes differentially expressed between conditions of a GEO RNA-seq study

Up-regulated or higher (250):
Trim30a, Gprin3, Cers6, C1qtnf1, F3, Dmpk, Sh3d19, Glce, H2-T23, Cask, A4galt, Cdh2, Tpm2, Pwwp3b, Ifit1, Pdgfrb, Asns, Parp14, Colec12, Slc40a1, Gas2, Sec31a, Yipf5, Matn2, Fbn1,
Stat2, Pla1a, Ifi203, Myo10, Ankrd1, Tdrkh, Tnfrsf1b, Ccn4, Igf1, Svep1, Sp140, Ube2l6, Thbs2, Col3a1, Plod2, Oas3, Sparcl1, Nuak1, Rnd1, Lpl, Enc1, Adamts12, Cmtm3, Trim25, Ppp1r12b,
Gramd1b, Hoxc8, Lgals9, Csprs, Abcg2, AI607873, Maoa, Col6a1, Isg15, Adm, Tgtp1, Efemp1, Sash1, Heph, Lrrk1, Hgf, Hoxc6, Zfpm2, Maged2, Iigp1, Ifi211, Col6a2, Fkbp9, Nars1, H2-T22,
Cped1, Apbb1ip, Irgm2, Ncam1, Ddx60, Aff3, Oas1a, Apol9b, Tnc, Zfp462, Olfml2b, Serpinf1, Plk2, Tgfbi, Ifit3b, Enpp3, Zcwpw1, Serpine1, Ank2, Cxcl10, Gpnmb, Xdh, Hexa, Fhl2, Ccl7,
Abi3bp, Gbp6, Cryab, Cdh11, Gbp7, Slc5a7, Parp11, Creb3l2, St3gal1, Oas2, Adamtsl3, P3h2, Smoc2, Oasl1, Bicc1, Sp110, Enpp1, Aldh1l2, Trim12c, Ifitm3, Ebf2, Cd109, Arsj, Pcdh7, Tmem119,
Selenop, Oxr1, Rigi, Iigp1c, Septin11, Arhgap31, Ifi202b, Nes, Rcn1, C1s1, Epdr1, Cxcl12, Csf1, Spart, Gsdmd, Sdc2, Oasl2, Sec16b, Ctxnd1, Rnf19b, Trim30d, Tdrd7, Vdr, Gpc6, Plat,
Bcat1, Sp140l2, Mrc2, Col1a2, Map1b, Ccl2, Col12a1, Sspn, Foxred2, Xaf1, Ifi27l2a, Olfml3, Herc6, Chst1, Mx2, Phf11d, Tuba1a, Rspo2, Sp100, Ccl5, Pdzrn3, Plxna2, Ctla2a, Ptn, Postn,
Nrp2, Sfrp4, Maf, Tfpi, Rnf213, Tgtp2, Plekho1, Rrbp1, Apol9a, Vcam1, Cyp1b1, Tmed3, Irgm1, Pdia5, Igtp, Adam23, Fam114a1, Plscr2, Medag, Thbd, Gbp3, Pde1b, Elmo1, Naalad2, Ifit2,
Irf7, Sod3, Pdgfrl, Kdelr3, Mxra7, Lgals3bp, Kctd12, Pde2a, Gbp2, Sdc3, Cfh, C1ra, Plpp3, Usp18, Plekho2, Axl, Nupr1, Bgn, Peak1, Miga1, Npc2, Nav3, Parp9, Cpq, Mndal,
Ifi204, Niban1, H2-Q6, Adar, Dhx58, Phactr1, Mical2, Ifih1, Adamts5, Akap12, Stat1, Prune2, H2-Q7, Oas1b, Lamb1, Lox, Pak1, Prkg2, Enpep, Col6a3, Ms4a4d, Npr3, Sparc, Ifit3, Ifi44

Down-regulated or lower (250):
Acadl, Acat1, Acp6, Adamts1, Add3, Adgre5, Adgrl1, Aif1l, Ak3, Akr1c14, Als2cl, Amigo2, Anln, Arhgap18, Arhgap19, Arhgap24, Arl4a, Asf1b, Aspa, Aspm, Asrgl1, Atp2a3, Atp9a, Atrnl1, B4galt5,
Bend4, Bub1b, C3, Cacna1g, Cavin2, Ccna2, Ccnb1, Ccnb2, Ccnf, Cd24a, Cdc25b, Cdca3, Cenpa, Cenpf, Cep55, Cers4, Chd3, Chd7, Chmp4c, Chn2, Clmn, Col4a6, Coro2a, Cp, Cpt1a,
Crlf1, Csrp2, Cxadr, Cxcl1, Cyp21a1, Cyp2f2, Cyp39a1, Ddx39a, Degs1, Diras2, Dlgap5, Dna2, Dock5, Ect2, Elapor2, Entrep1, Epas1, Epb41l4a, Epb41l4b, Epb41l5, Esco2, Etl4, Exoc6, Ezr, Fabp4,
Fam107b, Fam171a1, Far1, Fbln5, Fbn2, Fbxo5, Fosl2, Frmd5, Fzd4, Gata2, Gcnt1, Glis3, Gm13237, Gm2a, Gpd1l, Gpd2, Gprc5a, Gsto1, Gsr, Gxylt2, Hadh, Hivep2, Hmgb3, Hmgcs2, Hoxa10,
Hoxa5, Hoxa7, Hr, Hs6st2, Hycc1, Idh1, Idh3a, Ifi27, Igfbp4, Il13ra1, Il1rl1, Incenp, Inpp5j, Iqgap2, Itga3, Itga7, Itgb8, Itm2a, Ivd, Kank1, Kif11, Kif14, Kif20b, Kif23, Kitl,
Klf13, L1cam, Lama5, Lbh, Lbr, Ldhb, Lgals3, Lmnb1, Lmo7, Loxl4, Lpar2, Lrrc8c, Lsr, Ly6a, Ly6c1, Mafb, Map3k5, Mboat2, Mcam, Mef2c, Mgat3, Mki67, Mme, Mpp2, Mpzl2,
Msln, Mtus1, Naa40, Ncapd2, Neurl1b, Nfe2l3, Nhsl2, Nipsnap1, Arc, Npnt, Nr4a1, Nt5e, Nusap1, Oplah, Osbpl3, Osr2, Pals2, Patj, Pax9, Pbk, Pcdh17, Pdcd4, Pde3b, Pde4b, Pdhb,
Peg10, Peli2, Pfkp, Plcb3, Plce1, Plekha6, Plxnb1, Pnpla2, Ppargc1a, Ppp1ca, Ppp1cc, Ppp1ccb, Ppp6r3, Prdm16, Prpf19, Ptch1, Ptprd, Rab32, Rab3d, Rassf8, Rbmx, Retreg1, Rev3l, Rfk, Rgs2,
Rhobtb2, Rhou, Rps6ka1, Rragb, Rragd, S1pr1, Sack1d, Sdc4, Serpinb1a, Serpinb8, Sh3bgrl2, Shtn1, Sirpa, Slc25a23, Slc35g1, Slit2, Sned1, Sorbs1, Sorcs1, Sort1, Spint2, Spon2, Spry2, Stat3, Stmn2,
Stxbp2, Stxbp6, Sybu, Syt12, Tacc3, Tagln2, Tbc1d9, Tgfbr2, Tgfbr3, Thsd7a, Tjp2, Tle1, Tmcc3, Tnfrsf10b, Tomm40l, Top2a, Trib2, Tspan14, Tspan15, Ube2e3, Ugp2, Wwc1, Zdhhc2, Zfp608, Zfp827
